Gene set: Ascorbic Acid-2000 mg/kg in Water-Rat-Kidney-1d
Species: Rattus norvegicus
Database: Enrichr library DrugMatrix
Set type: genes differentially expressed in rat or human cells and tissues after a compound
Resource: https://ntp.niehs.nih.gov/drugmatrix/

Up-regulated or higher (279):
Abcc4, Acaa1b, Acaa2, Acadm, Acox1, Acsl1, Acy1, Adcy3, Adi1, Adra1b, Aifm1, Ak3, Akr1a1, Akr7a3, Alad, Amhr2, Anp32a, Anpep, Ap2m1, Aqp7, Arf4, Arf5, Arhgap39, Arid2, Arl1,
Aspg, Atp5mc2, Atp5pb, Atp5po, Atp6ap2, Bckdhb, Bola1, Bsg, Btbd2, C1h11orf58, C1h9orf85, C5h1orf210, Calm2, Calm3, Camta2, Canx, Cbx6, Ccdc47, Cd48, Cd63, Cdc42, Cdk1, Cdk19, Cela1, Ces1c,
Cfl1, Chd4, Chd7, Ciapin1, Cib1, Cisd3, Cltc, Cmpk1, Cnn3, Coa5, Comt, Coprs, Copz1, Cox5a, Cpt1a, Csad, Csrp1, Cstb, Ctsh, Ctsl, Cyb5a, Cycs, Cyp4a8, Cyp51, Cyp7b1,
Dab2ip, Dao, Dcn, Dcph1, Degs1, Dgkg, Dio1, Dpp4, Dus1l, Dusp11, Dusp7, Dynll1, Eci3, Eif4a1, Eln, Emc3, Enpep, Epcam, Ephx1, Ephx2, Eps8, Ewsr1, Fahd1, Farp2, Fat1,
Fbp1, Fgf9, Fh, Fhl1, Fmo1, Furin, G0s2, Gal, Galnt11, Gar1, Gatm, Gclc, Gclm, Gda, Gdi2, Glmp, Gphn, Gpr21, Gstt3, Haao, Hmgcs1, Hnmt, Hnrnpm, Hprt1, Hypk,
Id3, Igfbp3, Igsf11, Il33, Itm2c, Ivns1abp, Jade1, Jagn1, Kctd9, Klc4, Pnp, Krt7, Lamp1, Lamtor1, Ldhb, Lmbrd1, LOC100125365, Lrp2, Lrpap1, Lypla2, Maf, Map2k1, Mbd6, Me1, Mecom,
Mfn2, Mgat1, Mif, Minpp1, Mmp11, Mmp14, Mrpl17, Mrpl52, Mtarc2, Napa, Nat8f3, Ndufaf8, Ndufb11, Nedd4, Nfe2l2, Nherf1, Nipsnap1, Nlrp6, Nme1, Npm1, Nsa2, Nsf, Nsmce2, Nudt16l1, Odc1,
Osbpl9, P2ry1, Pah, Pam16, Pbld1, Pck1, Pdia3, Pdk2, Pdzk1ip1, Pebp1, Pgam1, Pggt1b, Pgrmc1, Phb2, Plpbp, Podxl, Ppp1cc, Ppp1r14a, Ppp2ca, Ppp2r1b, Ppp3r1, Prdx1, Psma1, Psmd2, Psme4,
Ptcd3, Pttg1ip, Rbm10, Rela, RGD1565889, Rnf5, Rock2, Rpl10a, Rpl12, Rpl6, Rps19, Rps6, Rps8, Rraga, RT1-Da, Sae1, Sdcbp, Sec11a, Sec22b, Sephs2, Serp1, Sf3b2, Slc22a1, Slc22a2, Slc22a5,
Slc25a10, Slc25a3, Slc25a4, Slc27a2, Slc35e3, Slc37a4, Slc4a4, Slc6a18, Slc7a7, Slc9a3, Smad4, Smad5, Snx3, Spag9, Sparc, Spp2, Sptbn1, Srrm2, Srsf11, Srsf5, Stmn1, Swi5, Tarbp2, Tceal9, Tgm2,
Thnsl2, Timcc, Timm17a, Tmlhe, Tmt1a, Tnfsf12, Tns1, Tram1, Trappc6a, Trpc4ap, Tsn, Tst, Tuba1b, Txnip, Ube2b, Ubqln1, Ubr7, Unc50, Unc93b1, Upb1, Uso1, Usp2, Vim, Wbp2, Wdfy1,
Zbtb7a, Zeb1, Zfand6, Zfp36l1

Down-regulated or lower (321):
Ggh Popdc2 Prph Ltap1 Rnf130 Bach1 Rab5if Inmt Chst10 Hibadh Folr1 Gsta2 Grn Stn1 Tmem256 Mtx2 Rps11 Rpl35a Nit2 Rin2 Hsd17b10 Ciao2a Lyz2 Pyroxd2 Ldha
Pdcd6ip LOC103690178 Cisd1 Cope Rpsa Diaph1 Txn1 Lamb1 Mpc1 Hrg Ncbp1 Tspan3 Immt Acadl Nubp1 Urod Plbd2 Aldh6a1 Cic Tsen34 Cxcl12 Mrps35 HIAT1 Atp5f1c Glrx3
Auh Rida Pgk1 Glyatl2 LOC494529 Rpl29 Nlgn2 Spp1 Ppp2cb Ran Kank1 Zfp638 Nme2 Mrps7 Hadh Ldhal1 Use1 Wdr13 Chpt1 Lhpp Slc22a18 Cltrn Atp5f1a Scoc Bnip3l
Tmem14c Laptm4b Pecr Clns1a Decr1 Aspa Zc3h15-ps3 Tmem11 Gabarap Psmb3 Uqcrc2 Tfam Eif2s1 Selenoh Igfbp5 Brk1 Psmb4 Timm10 Sub1 Rab11b Suclg1 Ibsp Btf3l4 Nrep Rbp1
Txndc15 Arl2bp Ivd Hmga2 Rps15 Fmo3 Rbis Banf1 Serf2 Cdo1 Kctd6 Rpl39 Retsat Mrpl16 Tgoln2 Luc7l2 Erp29 Vdac3 Mrpl9 L3hypdh Psme1 Pts Ttc1 Akr1b1 Nptn
Etfb Cipc Ndrg1 Cmbl Atp5mf B3galnt1 Cops6 Gpx3 Rpl32 Lzts2 Uba2 Ctsf Pamr1 Tprkb Ikzf5 Lactb2 Tmem183a Dnpep Ubxn6 Pmpca Ermp1 Clpx Irf2bpl Ndufv2 Dmgdh
Kmt2b Tceal8 Ybx1 Ndufs7 Mrps28 Tacr1 Rnaset2 Pfdn5 Hmgb1 Selenop Cct2 St3gal6 Atp6v1f Eef1b2 Msrb1 Nnt Tubb4b Gstp1 Tbca Exosc5 Vps51 Ahcy Cd74 Tmem208 Rdh16
Sccpdh Pcbp1 Slc19a1 Atrnl1 Slco1a8 Ndufb8 S100a16 Kmo Arl6ip5 LOC690109 Ndufb5 Memo1 Cryz Rab17 Rhoc Llph-ps1 Mrpl53 Tmem135 Hsbp1 Uqcrh Pold4 Ubl3 G3bp2 Skic8 Fundc1
Slc35b3 Rps7-ps20 Atp5mc1 Fbxo22 Hspa8 LOC685548 Nit1 Rps20 Cdc50a Ddx50 Esd Bkgd Selenof Aadat Sod2 Tomm20 Abhd17c Atp6v0b Guk1 LOC302085 Tmem204 Fam20c Ugp2 Vmp1 Ndufs6
Ptpn11 Sdhb Tpcn1 Defb1 Park7 Klc1 Son Commd8 Psat1 Glul Kcna2 Uqcc2 Atp6v0e2 Psma6 Rbbp7 Chmp5 Yipf1 Nop10 Osgin1 Slc22a12 Rps3a Chd1l Atp5mc3 Smagp Sorbs1
Ppp1r36 Pxmp2 Lypla1 Ankrd13c Ethe1 Atp1b1 Nptxr Ywhae Slc3a1 Inhbe Iah1 Nudt4 Pop5 Echdc2 Grhpr Psenen Pacc1 Sert1 Tsc22d1 Gspt1 Pklr Mrpl41 Nap1l4 Mccc1 Secisbp2l
Hao2 Lamtor2 Acat1 Pabir1 Atp5f1d Tnc Acss2 Mpnd As3mt Gbe1 Tff3 Tpt1 Cx3cl1 Cul3 Fth1 Timm8a1 Mrps23 Cox7b Glod5 Bag1 Tmem147 Mrps33 Rpl23 Tjap1 Pitpnm1
Adora3 Tmem176a Amfr Pgcka1 Naxd Psmb10 Gc Apcs Clta Slc7a9 Src Agxt2 Gpx8 Sdf4 Arl8b Lyplal1 Ndufs2 RGD1564906 Psph Mmp2 Ezr
